Set: BRD-K40175214_torin-1_HS578T_24_h_1.11_um
Species: Homo sapiens
Database: Harmonizome dataset LINCS L1000 CMAP Signatures of Differentially Expressed Genes for Small Molecules
Set type: small molecule perturbation
Association: gene-small molecule associations by differential expression of gene following small molecule perturbation
Measurement: gene expression by L1000 assay

Increased expression (88):
- RPL36 (ribosomal protein L36)
- GSN (gelsolin)
- KLHL24 (kelch like family member 24)
- IRS2 (insulin receptor substrate 2)
- STX1A (syntaxin 1A)
- TRAK2 (trafficking kinesin protein 2)
- TXNIP (thioredoxin interacting protein)
- MAP2K5 (mitogen-activated protein kinase kinase 5)
- CITED2 (Cbp/p300 interacting transactivator with ED-rich tail 2)
- SLC4A1 (solute carrier family 4 member 1 (Diego blood group))
- DEGS1 (delta 4-desaturase, sphingolipid 1)
- SH3BP5 (SH3 domain binding protein 5)
- SEMA3C (semaphorin 3C)
- OGA (O-GlcNAcase)
- SNHG32 (small nucleolar RNA host gene 32)
- HMGA2 (high mobility group AT-hook 2)
- CCNB1IP1 (cyclin B1 interacting protein 1)
- ARG1 (arginase 1)
- SOX4 (SRY-box transcription factor 4)
- SPSB3 (splA/ryanodine receptor domain and SOCS box containing 3)
- HDAC6 (histone deacetylase 6)
- TSPAN31 (tetraspanin 31)
- COX7A1 (cytochrome c oxidase subunit 7A1)
- FOSB (FosB proto-oncogene, AP-1 transcription factor subunit)
- KRT2 (keratin 2)
- H3-3B (H3.3 histone B)
- MAFF (MAF bZIP transcription factor F)
- SULF1 (sulfatase 1)
- DSP (desmoplakin)
- CCND1 (cyclin D1)
- CBLB (Cbl proto-oncogene B)
- PLAGL1 (PLAG1 like zinc finger 1)
- HBP1 (HMG-box transcription factor 1)
- EPAS1 (endothelial PAS domain protein 1)
- COL15A1 (collagen type XV alpha 1 chain)
- F2R (coagulation factor II thrombin receptor)
- COL6A1 (collagen type VI alpha 1 chain)
- RRAGD (Ras related GTP binding D)
- ABCG1 (ATP binding cassette subfamily G member 1)
- LAMC2 (laminin subunit gamma 2)
- FZD7 (frizzled class receptor 7)
- JUP (junction plakoglobin)
- NPC1 (NPC intracellular cholesterol transporter 1)
- AREG (amphiregulin)
- CHRDL1 (chordin like 1)
- TSC22D1 (TSC22 domain family member 1)
- ANXA4 (annexin A4)
- FXYD2 (FXYD domain containing ion transport regulator 2)
- ATP6V1B1 (ATPase H+ transporting V1 subunit B1)
- LORICRIN (loricrin cornified envelope precursor protein)
- DKK1 (dickkopf Wnt signaling pathway inhibitor 1)
- MFGE8 (milk fat globule EGF and factor V/VIII domain containing)
- AHNAK2 (AHNAK nucleoprotein 2)
- INSM1 (INSM transcriptional repressor 1)
- SPATA20 (spermatogenesis associated 20)
- FNBP1 (formin binding protein 1)
- GREM1 (gremlin 1, DAN family BMP antagonist)
- MMP7 (matrix metallopeptidase 7)
- IGBP1 (immunoglobulin binding protein 1)
- HPGD (15-hydroxyprostaglandin dehydrogenase)
- NMRK1 (nicotinamide riboside kinase 1)
- KRT1 (keratin 1)
- KLHL21 (kelch like family member 21)
- FXR1 (FMR1 autosomal homolog 1)
- CIRBP (cold inducible RNA binding protein)
- SLC25A6 (solute carrier family 25 member 6)
- CRABP1 (cellular retinoic acid binding protein 1)
- SSH3 (slingshot protein phosphatase 3)
- SVIL (supervillin)
- NPDC1 (neural proliferation, differentiation and control 1)
- FOXD1 (forkhead box D1)
- DEFB1 (defensin beta 1)
- MXRA5 (matrix remodeling associated 5)
- CDK19 (cyclin dependent kinase 19)
- STXBP2 (syntaxin binding protein 2)
- SLC38A1 (solute carrier family 38 member 1)
- PILRB (paired immunoglobin like type 2 receptor beta)
- OPTN (optineurin)
- CCN3 (cellular communication network factor 3)
- SFN (stratifin)
- PERP (p53 apoptosis effector related to PMP22)
- CAMLG (calcium modulating ligand)
- VAT1 (vesicle amine transport 1)
- MARCKS (myristoylated alanine rich protein kinase C substrate)
- ITPR3 (inositol 1,4,5-trisphosphate receptor type 3)
- HDAC9 (histone deacetylase 9)
- PROM1 (prominin 1)
- NR3C1 (nuclear receptor subfamily 3 group C member 1)

Decreased expression (105):
1060P11.3, AK4, AKR1B10, AKR1C1, AKR1C2, AKR1C3, ALDH1A1, ALDH3A1, ANXA2, ASNS, BCAT1, BNIP3, BST2, CCND3, CDC25A, CDC42, CDC6, CDK2, CFI, CLIC3, CLU, CNN3, COL1A2, CSRP2, CTSZ,
CYB5A, DDIT4, DHCR24, DTL, ECM1, EIF4EBP1, EIF5A, EMP3, ESR1, FABP5, FEN1, FKBP14, GINS1, GINS2, GLIPR1, GSTT1, HAT1, HILPDA, HK2, HMGCS1, HSPA5, IGL, LMNB1, LRRC17, LYZ,
MB, MCM3, MCM5, MLLT11, MSMO1, MT1E, MYBL2, MYCBP, NEFL, NME1, PCLAF, PCNA, PDIA4, PFKFB3, PHGDH, PIR, PLAC8, PLOD2, POLE2, POLR3K, PPP1R3C, RAB5IF, RANBP1, RFC3, RGS1,
RRM2, S100A10, SDF2L1, SEL1L3, SHCBP1, SHMT2, SKP2, SLC16A3, SLC39A8, SLC7A11, SLC7A5, SLN, SLPI, SPP1, SPTSSA, SQLE, SRGN, TFRC, TIMELESS, TIMM17A, TMEM14A, TMT1A, TNNC1, TPD52L1, TUBB4B,
TUBG1, TYMS, YARS1, YWHAE, ZWINT
